Organism: Homo sapiens
Source: Harmonizome dataset LINCS L1000 CMAP CRISPR Knockout Consensus Signatures
Set type: gene perturbation
Association: gene-gene associations by differential expression of gene A following perturbation of gene B
Measurement: gene expression by L1000 assay

Increased expression (248):
PKM, TIMM22, HPGD, TIMP3, PLOD2, ADORA2B, FASN, MBL2, LYN, TPSAB1, HTRA1, GPX1, CD9, ZBTB20, MT1E, PLIN2, LGALS1, CXCL14, LOXL2, P3H2, AXL, AMH, SLC47A1, NAV2, SERPINF1,
FCGBP, CREBL2, PTMS, CNN3, KLHDC3, GPX3, GPNMB, LPAR6, MKNK1, CALR, PAN2, FN1, SRC, RAPSN, SMYD3, IPO13, APOC2, MAOA, SPART, TGFBI, FAM234B, AMIGO2, TGFB1, CAPG, PNMA2,
NPC2, FST, HERPUD1, LDOC1, IL1RAP, TFPI, ABHD2, FGFR3, BCAT2, KRT5, TNFSF10, COPS7A, ARSL, DENND2B, HPGDS, PRKACB, EPHX1, BCHE, TNS3, NUCB1, RTN2, KCNJ15, GLS, PTPRD, EMP3,
TXLNA, CNPY3, PECR, VIM, HEY1, G6PD, EHD2, DAB2, ACP5, CA12, APOC1, RNASE6, CGA, DNAJA3, ABCA2, VCAM1, ENO2, GUCY1A1, PRUNE2, DCK, PDLIM7, CD300A, PDLIM3, TSPAN4, GSDME,
CHP1, PDLIM5, AURKB, RUBCNL, SLCO4A1, SCD, PLS3, LITAF, GLO1, DCXR, CST3, SNX7, STXBP2, NDRG2, DAPK1, IDO1, EPHB2, GBE1, MYBL1, CTSD, TLN1, NUAK1, GNG10, ZNF395, BSG,
SLC17A3, SLC25A11, SLC29A1, NAPA, DENND5A, RGS1, CSNK1E, DYNLL1, SAMSN1, TTC38, AKR7A2, BBOX1, IGSF6, AHR, SH3BGRL, LSP1, MMP7, BASP1, SOWAHC, TNC, CALM3, DPM3, CYP27A1, ACTN4, PRR7,
ASGR2, DNASE1L3, ACTR3, RIN2, GGT1, CCRL2, VEGFA, GINS1, PGAM1, S100A2, PTPRO, KIF5B, DACH1, TPST2, IGFBP4, RNF43, RBFOX2, GNG12, GOLPH3L, ELOVL5, LST1, HPN, SCAMP4, AKT3, ADAM9,
MLPH, ADGRL3, GGA1, CD84, ABHD6, IRF8, KCTD14, SLC25A1, ALDH4A1, CUX2, PRKAR1B, VAV3, GNG11, TGFB1I1, TSPAN12, GALNT1, CALML3, GUCY1B1, PXDC1, CDH3, UGT2A3, P4HA1, CAPN15, UAP1L1, JAG2,
PLD3, PTK7, MB, NSL1, DNAJC15, TXNDC9, CLCA1, APOBEC3G, TMEM14B, ANPEP, CD320, CYB5A, G6PC3, BIRC5, KIF1A, SLC4A4, LGMN, MCTP1, ABHD17A, FAM162A, COX7A2, DLGAP4, RPA3, VDAC3, KCNS3,
ACKR3, ENO1, APMAP, SREBF1, TMEM184B, F3, INSIG1, NMB, JCHAIN, MLLT3, GSAP, CELP, BTBD2, PON3, SFN, CRYL1, NPR3, EIF3L, ALDH1L1, EDN1, PLA2G6, SNX10, AKAP10

Decreased expression (248):
CHAC1, S100P, ASNS, PSAT1, NUDT9, TSPAN8, HBB, CALB1, SSBP2, EPCAM, G0S2, HOXC6, NELL2, SH3YL1, KLK10, MID1IP1, CLIC5, CXCL8, XK, ASS1, HSPD1, STAT3, AREG, C7, TPD52L1,
FEZ1, OSR2, LMO2, COL14A1, ATF3, HOXB7, SORL1, DEFB1, ISG20, RPS26, AKAP8, NFYB, ZNF165, GARS1, CA2, LRRC41, ANXA1, BIRC3, TFRC, CYP4B1, RCAN1, CD55, NOLC1, CEACAM5, FOXO1,
STC1, FLRT3, MCL1, RHOF, KLK11, LCN2, GULP1, CSRP3, ARL4A, DCN, FGF13, MAGEA12, PREPL, POU2AF1, COL15A1, KLK8, SOX4, CFD, DKK1, TMPRSS4, CARMIL1, CLU, HECA, EGR1, SAV1,
LAMP3, GSTP1, CPT1A, CXCL1, NR4A2, MMP3, CEBPG, SERINC5, GDE1, HSP90AA1, ARHGEF3, SELE, KLF4, RBMS1, PMAIP1, MAGEA3, ITK, HSPA1A, ZFP36L2, TSPYL5, NMD3, ELAVL1, KLK6, LSM8, GATA6,
TAP1, ODC1, TWSG1, MKNK2, RARRES1, TNFAIP3, OGA, ESRP1, TMEM100, H2BC12, GPRC5A, MUC16, CHD1, SLC1A1, ELP1, HOXB6, LAMA3, ELANE, NCBP2, RAPGEF5, ARL14, PTPN2, SS18, INSR, NFKBIA,
RPP38, MAGEA1, VPS28, ZBTB35, CHTOP, ANXA3, HSPE1, ETS2, UBE2H, CAV2, PLCB1, ANO1, CLEC11A, S100A9, HSPA9, CASP4, KLF6, GCH1, STOM, MLF1, SYT1, HSPA4L, MNDA, KLF5, CYB5R2,
PCSK5, SLC7A11, TENT5A, CDKN1A, CD99, HACD3, SLC31A2, H2BC5, H2BC9, CYP1B1, CTSG, ATF4, E2F5, UCP2, AKAP8L, LARP1, CCR7, EXOC5, EGR3, HNRNPA1, WT1, GPM6B, EHHADH, HACD2, CDC42SE1,
PRKCB, SLC6A14, IL15, IGFBP2, CYTIP, FDX1, HSPH1, IFI27, CHPT1, MYO1C, DDB2, LRRN3, CXCL5, BLTP2, MAP1LC3B, PTP4A1, CALCA, ACOT7, PSMD5, S100A8, CCDC6, CNOT4, UBE2B, SLC12A2, ADAMTS1,
CCT3, GOT1, POF1B, PCDH9, TGFB3, YY1AP1, GAB2, SEMA3B, BCLAF1, CSTA, COQ8A, STON1, PI3, DAXX, MAN1A1, HSPB1, CTTN, BAG3, PRKAA1, RBM5, PTBP3, CTH, TRAPPC2, TMEM135, PRPH,
NLGN4X, MRPL18, KMT2A, SERINC1, PAPPA, GEM, MPO, MSLN, PRKCH, SNHG32, MED6, GABPB1, HBD, YWHAB, MMP1, CPSF6, AFF1, RAB9A, REEP5, GUCY2C, HMOX1, S100A14, TRIM22

Gene set: MME
membrane metallo-endopeptidase. This gene encodes a common acute lymphocytic leukemia antigen that is an important cell surface marker in the diagnosis of human acute lymphocytic leukemia (ALL). This protein is present on leukemic cells of pre-B phenotype, which represent 85% of cases of ALL. This protein is not restricted to leukemic cells, however, and is found on a variety of normal tissues. It is a glycoprotein that is particularly abundant in kidney, where it is present on the brush border of proximal tubules and on glomerular epithelium. The protein is a neutral endopeptidase that cleaves peptides at the amino side of hydrophobic residues and inactivates several peptide hormones including glucagon, enkephalins, substance P, neurotensin, oxytocin, and bradykinin. This gene, which encodes a 100-kD type II transmembrane glycoprotein, exists in a single copy of greater than 45 kb. The 5' untranslated region of this gene is alternatively spliced, resulting in four separate mRNA transcripts. The coding region is not affected by alternative splicing. [provided by RefSeq, Jul 2008] (NCBI Entrez Gene Database, 4311)
Link: https://ncbi.nlm.nih.gov/gene/4311
